Organism: Rattus norvegicus
Source: Enrichr library Drug Perturbations from GEO
Set type: genes differentially expressed after treatment with a drug or compound
Resource: http://www.ncbi.nlm.nih.gov/geo/

Up-regulated or higher (318):
A2ml1, Abca5, Abca8a, Abcd2, Acer1, Acsbg1, Acsl6, Acta1, Adcy3, GPR115, Adgrg2, Afap1l2, Aif1l, Akr1c3, Aldh1a2, Aldh1a7, Aloxe3, Amigo1, Ankrd35, Apod, Arl13b, Nat8l, Asprv1, Atp1a2, Atp6v0a4,
Bcas1, Bpifb4, Bpifb6, Brsk1, Cabs1, Calml5, Caly, Camp, Cd55, Cd79b, Cdhr1, Cdyl2, Celf4, Chac1, Clca2, Clca4l, Cldn2, Cldn5, Clip4, Clp1, Cnfn, Cntf, Cntn4, Col17a1, Cotl1,
Coxfa4l2, Cpm, Cpt1b, Crabp2, Crct1, Crmp1, Cryab, Csf3, Ctnnd2, Cyp26a1, Cyp2e1, Cyp3a9, Cysrt1, Dcdc2a, Defb1, Defb4, Dennd2c, Dmbt1, Dmkn, Dmxl2, Dpys, Drd2, Dsc2, Dsg1, Dsp,
Dusp5, Ebf1, Ebf2, Ebf3, Ecm1, Elavl2, Elavl4, Elf5, Elovl2, Elovl4, Emp1, Endou, Ereg, Esyt3, Evpl, Fabp5, Fabp7, Faim2, Fam171b, Fcgbp, Filip1l, Foxe1, Gas2, Gdpd3, Gfap,
Gjb2, Gjb6, Glrx, Gnao1, Gpm6a, Gpm6b, Gprc5a, Gpx6, Gramd1c, Grhl1, Grhl3, Grik5, Gsg1, Hbegf, Herc2, Hopx, Hr, Ifitm10, Igh-6, Ighg1, Ing3, Inpp4a, Irgq, Irs2, Jakmip2,
Jup, Kcnb1, 9330159F19Rikl, Klf4, Klhl5, Klk10, Klk8, Kprp, Krt1, Krt10, Krt12, Krt13, Krt17, Krt23, Krt24, Krt4, Krt78, Krtap13-2, Krtdap, Ldb2, Lgalsl, Lhx2, Limch1, Lingo2, LOC100361349,
LOC100361455, Ano2, Iglc1, LOC100363606, Trnp1, LOC100912222, LOC363306, LOC501038, Krt6c, Tcim, Tmem265, LOC691600, Lratd1, Lrrc4c, Ly6g6c, Lypd3, Maff, Mall, Manea, Map2, Mcf2l, Mex3b, Coxfa4l3, Micu3, Mpz,
Ms4a1, Mslnl, Mt4, Mthfd1l, Muc4, Muc5ac, Mxd1, Myl1, Myl11, Myo5a, Nap1l5, Ncam2, Nccrp1, Ndc80, Neurod1, Nfam1, Nol4, Npy1r, Nr4a2, Nrn1, Nsg2, Obp2b, Or7a38c, Or8g23, Or1e1c,
Osbpl8, P2ry10, Pak3, Paqr5, Pcdh1, Pcdh17, Pcdh19, Pcdh8, Pcdha13, Pcdha2, Pcolce2, Pcp4l1, Pcsk6, Pcyox1, Per1, Phldb2, Pim3, Pinlyp, Pitx1, Pkp1, Plcxd2, Plcxd3, Plekhn1, Plp1, Ppl,
Prss27, Psca, Ptgds, Rab11fip4, Rbp2, Rdh12, Glal, Armh4, Fads2b, Gsta3l1, S100a7l2, C20h6orf15, C18h5orf46, Mab21l4, Lce3fl1, Rnase1, Rnf152, Rnf182, Rnf39, Rock1, Rps6ka6, Rtn1, Rundc3b, S100a5, S100a7a,
S100a8, Sack1d, Sbsn, Scel, Scn4b, Scn9a, Sdcbp2, Sdr16c5, Serpinb10, Serpinb12, Serpinb2, Serpinb3a, Serpinb7, Setdb2, Sfrp5, Sgk1, Slc15a1, Slc23a2, Slc24a2, Slc34a2, Slc38a2, Slc39a4, Slc9a3, Slurp1, Snrk,
Sox11, Sox7, Sp4, Spink5, Spns2, Sprr1a, Sprr3, Sptssb, Stard13, Stfa2l3, Stfa3, Stom, Sult1d1, Sult2b1, Syt1, Tchh, Tent5b, Tex15, Tgm1, Tgm3, Tgm5, Them5, Thsd7b, Tmem130, Tmem178b,
Tmem45b, Tmod2, Tmprss11d, Tnfrsf21, Tnnc2, Tppp, Trim29, Tsc22d3, Ttpal, Ttyh1, Unc13c, Uncx, Upk3bl1, Wdr17, Wfdc21, Wfdc5, Xiap, Zbtb43

Down-regulated or lower (282):
Psmb8, Cftr, Tlr2, Fstl1, Deup1, Il1b, LOC686862, Rcn3, Calb1, Ahsp, Vom2r53, C1qtnf6, Dnajc22, Cyp4a8, Clec1b, Col2a1, Cxcl2, Fcrl2, Tyrobp, Ms4a7, Crispld2, Enpp2, Cd7, Gsdmd, Clec10a,
Col6a2, Gzmc, Bsnd, Folr1, Pecr, Srpx, Fcna, Lyl1, Cthrc1, Vom2r40, RGD1565629, LOC691289, LOC687248, Gp2, Traf5, Fcnb, F5, Cd96, Ccl3, Spaca9, Arl11, Smim1, Bdh2, Kcne1, Syne4,
Klrb1a, Fam25a, Arhgap9, Scgb2a1, Itga11, Ano4, Vom1r101, Pik3c2g, Lilrb4, Capn9, Upp1, C1qtnf5, Sh2d4a, Mmp13, LOC687856, C16h10orf53, Rhd, Blvra, Csn3, Clec11a, Degs2, Bmal1, Fam216b, Pdgfrl, Entpd3,
Otulinl, Scara5, Ca6, C5h8orf88, Adcy2, Hcst, Slc39a8, Ldlrad4, Lgals1, Gpx3, Kazald1, Ccno, Mup4l1, G0s2, LOC685111, Slc38a5, Ca2, Il2rb, Gdf10, Dnase1, C1qb, Sval2, Fmo1, Vom2r18, Chad,
Ly6c, Cd46, Rgs10, Grem1, Vom1r90, Cemip, Echdc3, Ccl5, Ifi35, Fcgr2al1, Ccr5, Cytl1, Ribc2, Gzmk, Lypd8, Ctrc, Mfap4, Elovl5, Slc40a1, Wfdc10a, Ccrl2, St3gal4, Gng2, Pamr1, Ccl2,
Prss35, LOC259245, S100a13, Fbxo36, Alas2, Smarcd3, Eri2, Ptpro, Trpc6, Fezf2, Samsn1, Eva1b, Rgs2, Mfap2, Paqr4, Ndn, Kap, Pld4, Cyb561d2, Col10a1, Cd68, Cpxm1, Khk, Urah, Penk,
Cfap144, Fbp1, Tango6, Adgre1, C1qc, Fgf1, Cxcl13, Col8a2, Mnd1, Ecrg4, Ly6al, Ramp2, Hmx1, Reg3b, Mcpt8l2, LOC102550510, Iapp, Isg15, Klk1, Akr7a2, Pcdhb12, Spin2a, Vom2r32, Fcer1g, Ctss,
Cnpy1, Duox2, Cfap161, Psmb9, Saal1, Ebi3, Prp2l2, Col9a3, Loxl1, Ifit3, En2, Ctsz, Obp3, Podnl1, Il18bp, Pou2af3, Trim54, Msx1, Ifgga2l1, Il11ra1, Chodl, Csap1, Gnai1, Lcp2, Vtcn1,
Usp18, C1qa, Sftpd, Rhobtb1, Gnat3, Calr4, Acsm3, Clcnkb, Alox15, Bcl2a1, Klrd1, Ap1s2, Adig, Fam3b, Emg1, Shisa3, Lrrc26, Chrna10, Aox1, Batf, LOC100363351, Coa4, Chia, Clec4a3, Xcl1,
Alx1, Col9a1, Maf, Ppic, Cd52, Pdzk1, Cxcl10, Klra17, RT1-Bb, DDIT4L2, H2-q7-ps1, Clec4a, F13a1, Evi2a, Ptgs2, Cpne2, Ass1, Tgm2, Uts2r, Mup5, Asgr2, RGD1565482, Inhca, Cilp2, Ak7,
RT1-DMb, Ankrd24, Comp, Rhbdd1, Plek, Nfe2, Ndufaf1, Lrrc51, Csf3r, Bmyc, Tekt4, Twist1, Cnmd, Pkib, Ctsw, Ltb, Thy1, Isoc2b, Drc3, Amelx, Mxra8, Morn5, Gzmm, Vom2r45, Hp,
Serpina3n, F2, Sectm1b, Ankrd63, Srpx2, Pla2g2a, S100a1

Gene set: formaldehyde 712 rat GSE7002 sample 3545
Study: GSE7002
